Gene set: Bergapten
Species: Homo sapiens
Database: Enrichr library LINCS L1000 Chem Pert Consensus Sigs
Set type: genes differentially expressed after treatment with a drug or compound
Resource: https://maayanlab.cloud/sigcom-lincs/#/Download

Up-regulated or higher (247):
SERPINA1, ENTPD3, CILP, WT1, SMARCA2, OLFML3, MMP7, CDK14, PPL, IGFBP2, PDE1A, IDO1, KRT17, UCP2, NID2, STK26, EIF4G3, SORL1, NNMT, GALNT10, DOCK9, TGM2, LHFPL6, AHNAK2, SELENBP1,
CCNG1, SCRN1, FBN1, TDO2, EPB41L2, ITGBL1, RDH11, SEMA3C, CCR5, PLXNC1, CDK2AP1, LTBP2, AMIGO2, MYOF, TNKS, LOXL1, VPS13B, WFDC2, TENM4, LYPD1, F13A1, COMP, COL3A1, CCL19, LXN,
MUC1, SLPI, ECPAS, GPX3, IQGAP1, NT5E, ITGAV, ANP32E, MUC16, IL2RB, UPK1B, KCNJ15, CYBA, TSPAN13, CFH, LANCL1, VWA8, PDS5A, DEPTOR, SPON1, LAMC1, PARP1, PITRM1, PDGFRL, SNCA,
NUDT4, ABCC4, WSB2, PTGIS, NID1, P2RY14, FOLR1, COCH, RBBP8, FMO2, ATP2C1, RTN3, OXCT1, DEPP1, COL5A1, CP, CA12, MSRB2, CHL1, VCAN, ATMIN, AIM2, LEPR, RALBP1, RCAN2,
COL11A1, GALC, CLU, SELENOP, NINJ2, LAMP2, NACC2, TAGLN, VBP1, HBB, SIDT2, CYFIP1, CYTIP, SLAMF1, BAZ2B, COBLL1, CCL4, DEFB1, AMOTL2, EFEMP1, SHANK2, LAPTM4B, HOXB2, PFKM, XPO7,
ASAH1, MXRA5, BASP1, CLDN10, ACSL5, ACSL1, SLC39A6, SLC38A10, SGPL1, CRISPLD2, MEOX2, ENTPD4, CTSO, MMD, LY75, TSPYL5, GAS1, ADAMTS1, FABP4, MAF, MDFIC, CH25H, ERMP1, FLOT1, SLC24A3,
ZIC1, PHKB, GLO1, IGF1, FNBP1, FOSB, SPP1, LAMC2, KRT16, HLTF, DCN, EPB41L3, SOX17, CLIC3, CDH6, FUCA1, KIF1B, ACTA2, ID1, EGFL6, PPM1H, ATP10A, LCN2, OSBPL3, XCL1,
GMDS, LGALS3BP, C3, SORBS1, SERPINH1, HACD2, LRRC15, TNFAIP6, CD38, GZMA, CRISP3, PDGFRA, CRYAB, BCAM, PFDN4, BPIFA1, LAMP3, HSPB8, GBP1, GZMB, DPYSL3, PPA1, EHBP1, TBC1D16, MFAP5,
STS, MAGED1, COL5A2, RCN1, DLGAP5, AQP1, ACTB, CFB, RRAGD, SFRP4, TRIP6, PSIP1, SLC39A8, ASPN, ALDH5A1, CDH1, ZNF318, SERPING1, OLFML2B, MYCL, LRBA, TM9SF2, ATP8A1, ADAMTS5, HSDL2,
VCL, FHOD3, HMGN3, FBLN1, ADH1B, DPP3, STAP1, AREL1, APPBP2, TBC1D4, SCNN1A, TAX1BP3, ADARB1, LUM, BICC1, GALNT1, APOL1, PFN2, PPP4R1, SLC12A8, CYP1B1, UFL1

Down-regulated or lower (240):
BTG1, RHOB, ANKRD11, TMEM158, FOXD1, G0S2, SPHK1, CSNK1D, MRTO4, NOLC1, DNTT, TSPAN7, TRABD, MPHOSPH8, MTMR11, SI, HIP1R, MID1IP1, LRRC49, DDX47, EDN3, EXOSC4, HMOX1, SCGB2A2, MUC2,
ARL4A, DDIT3, CCK, EIF5, GREM1, IER5, NRN1, FASN, IGF2BP2, ITM2C, ARNT2, IER2, RABGGTB, PLA2G4A, MTF2, OSER1, CIAO3, HERPUD1, BRD4, SIRPA, JMJD6, GLIPR1, CD44, FOXO3, IER3,
DUSP11, IL1R2, AKR1B10, SOSTDC1, ITPR1, DHRS2, RIN3, FGF2, SRSF10, EFHD2, MT1G, F12, RAB31, NDUFAB1, IGF2BP3, ETNK1, HMGA1, ATP8B1, PRR11, CABIN1, TRIB3, ACOX2, MX1, PHKA1, BAALC,
ABHD17A, MAD2L1BP, HIRA, AZGP1, UTP6, MYC, ARC, PLEKHA1, KRT20, CCNA2, CAMK2N1, GLOD4, BIRC3, ICAM1, PON3, PLK2, ATP1B2, DDX10, OAT, KLK5, SEC14L2, SERHL2, PI4KA, PMM2, CORO1C,
FOSL1, TEX10, MMP3, PTPRK, ADAT1, UPP1, IL11, PNP, AGO2, SCG5, HOMER3, MT1F, CHAC1, VEGFA, FST, NDRG1, PEG10, ZNF652, RPP14, DGKZ, TFAP2A, GRWD1, ZNF207, BRD2, NOL3,
MT1H, ZW10, MGST2, MPHOSPH6, CD1E, HPCAL1, HSPBAP1, TWNK, HSD17B2, ABCG2, FCGBP, DUSP1, CEBPZ, ACD, LDLR, SERPINB2, NAGK, LONP1, ARL14, SMPDL3A, CEMIP, BCL3, EXT1, COL9A3, ALDH3B2,
CGRRF1, BEX1, MAGEA1, ZNF394, CFAP20, TAGLN2, GRPEL1, CA9, IDI1, KCTD5, HILPDA, RBP1, DNAJB9, NAP1L2, CXADR, MT1E, NUP85, RPL10, NPIPB3, RGS4, LYZ, LYL1, AQP3, TCEAL9, CEBPG,
HBEGF, GAL, ATP6V0D1, AKAP12, DLK1, VNN1, SMURF2, NPTX2, CD52, CEBPB, ADORA2B, MAT2A, EFNA1, RARA, RYBP, FABP7, ITGA6, ALAS1, PIAS1, S100A7, ARHGAP29, EIF1B, IGFBP3, MMP1, POLR1D,
ADRM1, DDIT4, NOP56, PEG3, MT1HL1, CAV1, PTRH2, CLCA1, CRK, JUND, TYROBP, ADM, PRG2, KDM6B, HHEX, MXI1, THAP7, PDZD2, SPINK2, HMGCS1, CHIC2, FAR2, PTGS2, ZNF721, ZGPAT,
SEMA6A, SLC26A3, ANGPT2, DSG1, HMGCR, ETV5, CALML5, REG1A, SPINK4, TRAF4, TRIM9, GSTT1, TIGAR, PRSS3, DKK1
